Silenced gene: ZFPL1
Species: Homo sapiens
Database: CM4AI KOLF21J CRISPRi Gene Perturbation Atlas, Harmonizome

Up-regulated genes (190):
CCDC27, CLDN2, LGSN, PITX2, CRTAM, ARMH2, PLEKHH3, WFDC5, MMP20, SHH, TRMT112, H1-8, RSPH4A, NLRP14, STXBP2, GSK3A, F12, SPATA31A1, LBX2, MOB1A, NANOGNB, OR5A1, CCDC107, RAB36, PIRT,
PTH1R, CABP4, WFDC10A, PALMD, TPPP3, FAM90A11, FGF16, FUNDC1, INTS12, CLEC18B, SLC34A1, FOXD1, MROH2A, KLF1, HBG2, SIGLEC10, CLPB, SRD5A2, SKOR1, CYP17A1, RHAG, HTR1B, HTR6, BNIP1, VPS53,
ARMCX5-GPRASP2, STAG3, TRPV3, MCMDC2, SLC52A1, GHRH, C1QL2, ENTHD1, ALG1L2, ADAM18, PPP1R27, ZNF121, GZMM, ASIC3, ZSWIM2, TMPRSS13, SLC8A1, SLC39A13, SMPD1, GPR150, TENT5D, RPS27L, NUTM2B, PTGER2, LY6H,
OXER1, SGPP2, DTX3, SIGLEC16, UPK3B, DRC7, SDR42E1, PRG3, TRIM7, TBC1D3, SLC6A4, ZNF749, LOC124904411, TCN1, CD274, ZNF706, BCL2A1, GPR61, CMBL, CYP2C9, TMPRSS6, PCDHGB3, AMDHD1, ARSF, PCDHAC2,
SDR9C7, UTS2B, QSOX2, CELF6, RHEX, KCNA5, C2orf69, C4BPA, MSX1, HSF4, PARP9, POLR2G, LOC124909439, TNFRSF17, NEURL3, CYP8B1, PDF, PDE5A, GSG1, LRTM2, SCGB1A1, TARP, H4C16, WDR17, FAM9B,
SYTL4, MIP, OR6J1, CLEC17A, KAZN, CCL15, TEX35, CIMAP2, GOLGA4, CCNI2, SLC6A13, LYZL6, PQBP1, SSTR5, PLD6, CFAP92, TGS1, AJM1, EPN1, FEZF2, BSX, TAOK2, CPA2, PTTG2, ACKR5,
ANKRD33, ADGB, STAT4, PRSS2, TMEM139, PGA5, ARGFX, FOXF2, CD5, SERPINI1, HKDC1, GJB5, SPTBN5, TRADD, SCNN1B, C1QL4, PRM1, LTB4R2, XRN1, ENKD1, H2AC20, PLEKHG7, CLEC4G, AP1S1, GPR12,
BACH2, PFN4, LMOD2, GP1BB, TAS2R19, GOLGA8T, SLC6A20, C8orf90, PLK1, OR8A1, GSDMA, ASCL3, DAPL1, UTS2R, CPB1
